Organism: Homo sapiens
Source: Enrichr library LINCS L1000 Chem Pert
Set type: genes differentially expressed after treatment with a drug or compound
Resource: https://clue.io/

Up-regulated or higher (36):
CALB1 CALML5 CD36 CTSC DKK1 DPT DUSP5 EGR2 EGR3 FABP7 FHL1 FOSL1 GAL GATA3 GREM1 HBEGF JCHAIN L1CAM LGALS3 LRRN3 LUM MAFF MGLL PHLDA1 PHLDA2
QPCT RPS4Y1 SFRP1 SLC35F2 SPOCK1 SRPX TFAP2B TFRC TGFA TUBB2A VIM

Down-regulated or lower (24):
- ABHD4 (abhydrolase domain containing 4, N-acyl phospholipase B)
- BAMBI (BMP and activin membrane bound inhibitor)
- CALD1 (caldesmon 1)
- CAPN1 (calpain 1)
- COL18A1 (collagen type XVIII alpha 1 chain)
- CP (ceruloplasmin)
- FPR1 (formyl peptide receptor 1)
- HMOX1 (heme oxygenase 1)
- HP (haptoglobin)
- IFITM2 (interferon induced transmembrane protein 2)
- KRT19 (keratin 19)
- PRKAR2B (protein kinase cAMP-dependent type II regulatory subunit beta)
- RARRES1 (retinoic acid receptor responder 1)
- RARRES2 (retinoic acid receptor responder 2)
- RPA3 (replication protein A3)
- S100A9 (S100 calcium binding protein A9)
- SERPINA5 (serpin family A member 5)
- SERPINF1 (serpin family F member 1)
- SLPI (secretory leukocyte peptidase inhibitor)
- SMARCD3 (SWI/SNF related BAF chromatin remodeling complex subunit D3)
- SOD2 (superoxide dismutase 2)
- SULT1A1 (sulfotransferase family 1A member 1)
- TMT1A (thiol methyltransferase 1A)
- TSC22D3 (TSC22 domain family member 3)

Set: LJP005 BT20 24H-SB590885-0.12
